# LJP006 SKBR3 24H-BMS-387032-3.33

Organism: Homo sapiens
Source: Enrichr library LINCS L1000 Chem Pert
Set type: genes differentially expressed after treatment with a drug or compound
Resource: https://clue.io/

Up-regulated or higher (122):
- ACOX2 (acyl-CoA oxidase 2)
- ADH1B (alcohol dehydrogenase 1B (class I), beta polypeptide)
- ALDH5A1 (aldehyde dehydrogenase 5 family member A1)
- ANXA1 (annexin A1)
- ATF3 (activating transcription factor 3)
- ATP2C1 (ATPase secretory pathway Ca2+ transporting 1)
- BID (BH3 interacting domain death agonist)
- BNIP3L (BCL2 interacting protein 3 like)
- C6orf62 (chromosome 6 open reading frame 62)
- CAP2 (cyclase associated actin cytoskeleton regulatory protein 2)
- CAPG (capping actin protein, gelsolin like)
- CAV1 (caveolin 1)
- CAV2 (caveolin 2)
- CCL20 (C-C motif chemokine ligand 20)
- CCL5 (C-C motif chemokine ligand 5)
- CD3D (CD3 delta subunit of T-cell receptor complex)
- CELF2 (CUGBP Elav-like family member 2)
- CEP350 (centrosomal protein 350)
- CEP70 (centrosomal protein 70)
- CFB (complement factor B)
- CFLAR (CASP8 and FADD like apoptosis regulator)
- CHI3L1 (chitinase 3 like 1)
- CHL1 (cell adhesion molecule L1 like)
- COL1A2 (collagen type I alpha 2 chain)
- COL5A2 (collagen type V alpha 2 chain)
- CRYAB (crystallin alpha B)
- CTNNAL1 (catenin alpha like 1)
- CTSB (cathepsin B)
- CXCL8 (C-X-C motif chemokine ligand 8)
- CYBRD1 (cytochrome b reductase 1)
- DEPTOR (DEP domain containing MTOR interacting protein)
- DSP (desmoplakin)
- DUSP2 (dual specificity phosphatase 2)
- EGR1 (early growth response 1)
- ERBB4 (erb-b2 receptor tyrosine kinase 4)
- FAM8A1 (family with sequence similarity 8 member A1)
- FHL1 (four and a half LIM domains 1)
- FLRT2 (fibronectin leucine rich transmembrane protein 2)
- FMO2 (flavin containing dimethylaniline monoxygenase 2)
- FNDC3B (fibronectin type III domain containing 3B)
- FOSB (FosB proto-oncogene, AP-1 transcription factor subunit)
- FOXC1 (forkhead box C1)
- FOXD1 (forkhead box D1)
- FRY (FRY microtubule binding protein)
- FST (follistatin)
- GATM (glycine amidinotransferase)
- GNAI1 (G protein subunit alpha i1)
- GPC3 (glypican 3)
- GPM6B (glycoprotein M6B)
- GSN (gelsolin)
- IDO1 (indoleamine 2,3-dioxygenase 1)
- IFITM1 (interferon induced transmembrane protein 1)
- IFITM2 (interferon induced transmembrane protein 2)
- IFITM3 (interferon induced transmembrane protein 3)
- IFRD2 (interferon related developmental regulator 2)
- IFT57 (intraflagellar transport 57)
- IGF2BP3 (insulin like growth factor 2 mRNA binding protein 3)
- IGFBP2 (insulin like growth factor binding protein 2)
- IGFBP3 (insulin like growth factor binding protein 3)
- IL2RG (interleukin 2 receptor subunit gamma)
- IQCK (IQ motif containing K)
- ITM2A (integral membrane protein 2A)
- JUN (Jun proto-oncogene, AP-1 transcription factor subunit)
- LAMP3 (lysosome associated membrane protein 3)
- LCN2 (lipocalin 2)
- LOX (lysyl oxidase)
- LRRC17 (leucine rich repeat containing 17)
- MARCHF6 (membrane associated ring-CH-type finger 6)
- MCL1 (MCL1 apoptosis regulator, BCL2 family member)
- MDK (midkine)
- MEF2C (myocyte enhancer factor 2C)
- MET (MET proto-oncogene, receptor tyrosine kinase)
- MINDY1 (MINDY lysine 48 deubiquitinase 1)
- MXI1 (MAX interactor 1, dimerization protein)
- MXRA5 (matrix remodeling associated 5)
- MYL9 (myosin light chain 9)
- NIBAN1 (niban apoptosis regulator 1)
- NME4 (NME/NM23 nucleoside diphosphate kinase 4)
- NQO2 (N-ribosyldihydronicotinamide:quinone dehydrogenase 2)
- NR2F1 (nuclear receptor subfamily 2 group F member 1)
- NR4A2 (nuclear receptor subfamily 4 group A member 2)
- OSMR (oncostatin M receptor)
- PDZK1 (PDZ domain containing 1)
- PLPP3 (phospholipid phosphatase 3)
- PTGS1 (prostaglandin-endoperoxide synthase 1)
- PTN (pleiotrophin)
- RBP1 (retinol binding protein 1)
- RBP4 (retinol binding protein 4)
- RETREG1 (reticulophagy regulator 1)
- RHOV (ras homolog family member V)
- ROBO1 (roundabout guidance receptor 1)
- SERPINE2 (serpin family E member 2)
- SERPINF1 (serpin family F member 1)
- SERPING1 (serpin family G member 1)
- SLC1A3 (solute carrier family 1 member 3)
- SLC26A2 (solute carrier family 26 member 2)
- SLC7A8 (solute carrier family 7 member 8)
- SMARCA1 (SNF2 related chromatin remodeling ATPase 1)
- SMC1A (structural maintenance of chromosomes 1A)
- SOD2 (superoxide dismutase 2)
- SRPRA (SRP receptor subunit alpha)
- STC1 (stanniocalcin 1)
- STK26 (serine/threonine kinase 26)
- TENT5A (terminal nucleotidyltransferase 5A)
- TFPI (tissue factor pathway inhibitor)
- TFPI2 (tissue factor pathway inhibitor 2)
- THBS4 (thrombospondin 4)
- TIMM22 (translocase of inner mitochondrial membrane 22)
- TLE2 (TLE family member 2, transcriptional corepressor)
- TNC (tenascin C)
- TNNC1 (troponin C1, slow skeletal and cardiac type)
- TNNT1 (troponin T1, slow skeletal type)
- TOM1L1 (target of myb1 like 1 membrane trafficking protein)
- TRA2A (transformer 2 alpha homolog)
- TRAK2 (trafficking kinesin protein 2)
- TRD (T cell receptor delta locus)
- TTC3 (tetratricopeptide repeat domain 3)
- TXNIP (thioredoxin interacting protein)
- VWA5A (von Willebrand factor A domain containing 5A)
- WWTR1 (WW domain containing transcription regulator 1)
- ZIC1 (Zic family zinc finger 1)
- ZNF91 (zinc finger protein 91)

Down-regulated or lower (101):
ZNF217, SRSF6, YWHAB, TRIB3, BLCAP, MALT1, MMP7, MSL1, ICMT, MAP7, HSPA8, INHBB, RIN2, ZWINT, NKX3-1, CSTF1, RPL22, ACTB, MID1IP1, ATP1B1, DPYSL2, MTHFD2, PRSS2, KMO, PSAP,
SMCO4, CDC20, TFAP2C, CYP1B1, ADO, PLEKHM1, ZMIZ1, JCHAIN, CEP15, MELK, GCH1, SPINK1, AKR1B10, NPY1R, KRT7, SDC1, VAPB, KRT81, ALCAM, NOP56, OPN3, CEACAM5, AHNAK, CD24, TXLNA,
BLMH, AMIGO2, VTCN1, CEACAM6, PCNA, GPX2, FGFR2, CRISP3, B4GALT5, UAP1, TXNRD1, RRM2, CSRP1, COL10A1, SCAND1, RAE1, UBE3C, SLC2A1, TYMS, MMP11, ST7, PPIF, IMPDH2, NET1, CXCL12,
ILF2, SDC4, HSP90AA1, CSE1L, CANT1, SRSF5, TOP2A, ATP2A3, VCAN, HSPA1A, MARCKS, KRT23, SLC12A2, CLTA, CDK1, RRBP1, TIMM9, GYG1, PNP, RAB22A, CKS1B, LGALS4, XBP1, PSMA7, KRT8,
GDI2
